# Human brain (frontal cortex) 28 years vs 82 years GSE53890 aging:227

Organism: Homo sapiens
Source: Enrichr library Aging Perturbations from GEO
Set type: genes differentially expressed between older and younger samples
Resource: http://www.ncbi.nlm.nih.gov/geo/

Up-regulated or higher (319):
LINC01088, SLAIN1, FCGR2B, CFH, EFHD1, PRDX6, THAP9-AS1, NPIPB3, ZBTB16, LOC100507397, COL4A5, SDC4, VAT1L, GRIA3, CCN2, FKBP5, FA2H, ANLN, FAM107B, PLXNB1, PLLP, TTYH2, REEP3, CFHR1, C1QB,
FGFR3, MYOT, LAMP2, RNF13, AMER2, PBXIP1, LINC00537, MT1F, KCNS1, ADIRF, GREM1, PMS2P9, LYVE1, OPHN1, COL9A3, LURAP1L, YAP1, DDIT4, UPP1, OPALIN, LIFR, GSTT2, IL17D, CYBRD1, KCNJ2,
SUN2, BSG, C1orf162, CREB5, GOLGA6L5P, PAPSS2, SFRP2, TMCC3, GARRE1, HBB, HCLS1, SLPI, CD163, NEFH, MALAT1, AGAP4, SLC24A2, NINJ2, MIAT, NPIPB5, PLP1, SYNE3, TGFBR3, ISLR, CRYBG3,
H1-2, C1QC, CDKN1C, HNRNPU, ARL17B, ZNF565, CLDND1, IQGAP1, CARNS1, EVI2A, ARRDC3, PRPF39, CEBPD, KLK6, CNDP1, MAN2A1, ENPP2, CPOX, PPIL3, CAPN3, MID1IP1, ERBIN, PTGDS, RAD23A, SLC39A12,
TOX, ITM2A, SPOCK1, HEATR5A, USP54, DEFA3, LHPP, GPR37, CORO6, CNTN2, GLIS3, CSRP1, LRRC8A, HBD, DSP, SPON1, ELOVL1, A2M-AS1, SLC26A2, MAL, SOSTDC1, PDK4, HSPA2, FCGBP, RYR1,
GMPR, HBG2, PLPP2, FOLH1, SLC14A1, ACSL1, FNBP1, HHATL, LIPT1, PKD2, ST6GALNAC3, MAP1B, LOC100190986, LOC283588, SOX8, AMY1A, MT1X, LOC100272216, ADIPOR2, HS3ST2, S100A12, LINC00632, LYZ, HERC2P9, LOC729732,
VWF, FGL2, RHOBTB3, LENG8, HES6, PLOD2, OMD, RORB, PLCXD2, XIST, CPLX1, HIF1A, ASPA, SLC47A1, KIF21A, TIPARP, EMX2, DYSF, EFEMP1, S100A9, PPP1R1B, PLEC, UGT8, PLXNB3, LONRF2,
GABRB1, VAMP3, OGDHL, PRELP, PRRG1, CSMD3, PAIP2B, ELANE, LOC100288310, PILRB, ADD3, TXNIP, COTL1, CHST7, ANKRD36B, CERS2, P2RY14, PPBP, CERCAM, PPP1R14A, NKX2-2, SEPTIN4, DDX17, WSB1, HLA-DRA,
LINC01002, SPP1, LHX2, ZDHHC9, THEMIS, CLK1, LPAR1, PRIMA1, ITGAV, SLC44A1, CENATAC, DPY19L2, MRC1, LOC100506395, CNP, LPL, H2AC6, GPIHBP1, CSDE1, ABCA2, S100A8, DBNDD2, NFKBIA, ZNF536, GALNT16,
PLGLB1, RGPD2, PIP4K2A, HSD11B1, SLC5A11, TPPP3, FAM107A, GALNT15, CHD1, GLDN, ANKRD20A9P, LINC00844, HAPLN2, CDK18, MAG, LOC100506948, ZNF217, MOG, TNFRSF11B, NPC1, ZNRF3, PRR18, ANXA3, GLG1, MGC12488,
RALGDS, LOC100288152, LOC100510649, ETNPPL, SNHG19, PRODH, PREX1, TF, CDR1, LOC100506076, AGT, OLIG1, PLEKHH1, CP, SLC16A9, NNT-AS1, SEC14L5, PDE8A, SLC31A2, CMTM5, EPHX1, H4C3, SGK1, FOLH1B, ATP1B1,
MYO6, CLEC3B, PDLIM1, GSTM5, NOTCH2, SHISA6, PWAR5, ELOVL7, DAAM2, PLTP, HBA1, LRP4, SECISBP2L, RNPC3, APOD, VPS13C, KIF13B, RHOU, MS4A4A, GRAMD1C, LINC00342, SOX2-OT, NCAM1, OGN, LOC100505971,
AMFR, PXK, HEBP2, MPDZ, LOC100286909, MOBP, NDRG1, C21orf91, VAMP1, SMG1P3, IDI2-AS1, SRGN, HLA-DPA1, TMTC2, RASSF2, LOC285178, ZCCHC24, ERMN, CRYAB

Down-regulated or lower (281):
ABTB3, ACTR3B, ADAMTS3, ADRA2A, AKAP5, AMZ2P1, AP1S1, ARG2, ARL6, ARPC3, ARPP19, ARPP21, ASPHD2, ATP6V1C1, AZIN1, B3GALNT1, BCHE, BEAN1, BLNK, BLOC1S6, BMAL1, BRINP3, BRMS1L, BTBD3, C11orf87,
C12orf75, C1D, C1orf52, C1QTNF4, C2orf80, CA10, CA4, CALB1, CALB2, CAMKK2, CBLN4, CCL19, CCL2, CD200, CDC40, CDH9, CDK17, CELF6, CHI3L2, CHMP4B, CHRDL1, CHRNA7, CNKSR2, CORT, CRH,
CRYZ, CTSLP8, CUX2, CX3CL1, CXADR, CXCL10, CXCL14, CXCL8, CYP46A1, DACT1, DIO2, DIS3L, DLAT, DLGAP3, DLX1, DLX6-AS1, DOK6, DPP10-AS1, DRD1, DUSP14, DUSP6, ECHDC1, EGR1, EGR3, EIF1AY,
ELOC, EPB41L4A-AS1, FABP5, FAHD1, FGF7, FHL2, FOS, FOXQ1, FREM3, G3BP2, GABRA5, GABRB3, GAD1, GALNTL5, GAR1, GGCT, GNAL, GNG3, GPR17, GPR26, GPR88, GTF2H2, GTF2I, GUF1, H2BC12,
HENMT1, HLF, HMGCS1, HMOX1, HOMER1, HPCAL4, HS6ST3, HSPA1A, HSPA1B, HTR5A, IER5, IFI44L, IFIT3, ISCA1, ISG15, ITPKA, JAZF1, KCNG1, KCNJ9, KCNV1, KCTD16, KDM5D, KIAA1549L, KIF21B, KLF10,
KLRC1, KYAT3, LAMP5, LBH, LCLAT1, LINC01007, LINC01102, LMBR1, LOC100130705, LOC100288092, LOC100290215, LOC100505937, LOC100506019, LOC157503, LOC389831, LRIF1, LRRC3B, LRRC57, LRRC73, LRRN1, LRRTM1, LRRTM4, LY86-AS1, LYPLA1, MAL2,
MAN1A1, MINDY3, MIR22HG, MMADHC, MMD, MN1, MOB1B, MPC2, MRPL13, MYO1B, NAA50, NDFIP2, NDRG3, NECAB1, NECTIN3, NETO2, NEURL1B, NGEF, NLK, NME7, NMU, NNAT, NRBF2, NRSN1, NSG2,
NUDT15, NUDT4, NUS1, NUS1P3, NWD2, NXPH1, OLFM1, P2RY12, PAK5, PCDH8, PCMT1, PCP4L1, PDF, PENK, PKIG, PLK2, PLPPR3, PLPPR4, PLPPR5, PNOC, POLE3, POLR3F, PPIL1, PPP1R14C, PPP1R21,
PPP4R4, PRKCB, PRKCD, PRMT6, PRPS1, PRRT1, PSPH, PTPRR, RAB3C, RABEP1, RAP1GAP2, RASA4, RASGRF2, RASL10A, RBM34, RCN1, RELN, RERGL, RGS4, RGS7, RND1, RPS4Y1, RRAGB, RSL24D1, RSPH9,
SCG2, SCOC, SDHAP2, SERTAD4BP, SERTM1, SGIP1, SH3RF3, SHISA9, SLC10A4, SLC1A6, SLC24A3, SLC25A27, SLC25A46, SLC32A1, SLC60A1, SNX4, SOWAHA, SOX1-OT, SPATA2L, SPRED1, SRD5A1, SST, SSTR1, STAT1, STUM,
STYK1, SYTL5, TAC1, TAC3, TAFA1, TCERG1L, THSD7A, TMEFF1, TMEM121B, TMEM132D, TMEM158, TMEM196, TMEM200A, TMEM38A, TRAPPC6B, TTC8, UQCRFS1, USP9Y, VDAC1, VIP, VLDLR, VSTM2A, VSTM2A-OT1, VTA1, VXN,
YIPF5, YJEFN3, YWHAZ, ZDHHC23, ZNF407-AS1, ZNG1A

Study: GSE53890
